Gene list: A-Vietnam-1203_CIP048_RG3-2004(H5N1)PB1-F2del_7day-MOI-10^3_None_GSE43302
Species: Homo sapiens
Database: Harmonizome dataset GEO Signatures of Differentially Expressed Genes for Viral Infections
Study: GSE43302
Link: http://www.ncbi.nlm.nih.gov/geo/query/acc.cgi?acc=GSE43302
Set type: virus perturbation
Association: gene-virus associations by differential expression of gene following viral infection
Measurement: gene expression by microarray

Increased expression (300):
HNRNPD, PNPT1, PPP2R2A, SNX9, TMEM86B, SMPD3, BCL2A1, FAM110C, PPIB, NUAK2, TRPV2, ADAR, EEF1G, DENND4C, AQR, KIF18A, EFR3A, PPWD1, TBP, CREM, CWC25, KCTD5, TTC9C, MAIP1, GNS,
AHCYL1, CFB, TOR1AIP1, APOL6, CPSF4L, UBA7, MCM4, ABHD10, B9D2, C17orf75, PLIN2, NFXL1, PUS10, RNASET2, TNPO1, BLVRA, BRIP1, BID, RPS26, CKAP4, ARRB2, PPP2R2D, C8orf76, APAF1, OPN3,
PRKAA1, IL18BP, SYCE2, GAL3ST2, CDK12, NRAS, TFDP1, NFX1, OAS3, DDX28, HLA-G, RARRES2, RSBN1L, NCOA3, NCOA2, ITGAV, RAB8A, CPSF2, DOCK10, CUL2, MRPL52, LITAF, GLIPR2, MAN1A2, UBE2V1,
MSR1, BMPER, LAP3, PSME2, PABPC1, WRN, MRPL21, IRF1, CACUL1, CDYL, GGPS1, YTHDC2, CD80, SLC39A14, DNAJC5, SNRPB2, PTPRJ, CWC22, VRK2, PPP4R2, NAV3, NFIL3, RCC2, ATM, C6orf62,
KPNA3, ABI1, TSPAN4, SH3GL1, TGS1, METAP1, SLA, LEPROTL1, MRPL40, STIL, ARPC1B, LCP2, NOD1, TMEM181, ELOA, SLAMF9, WDR26, SH3KBP1, LRRC4, YTHDF2, ANKFY1, G2E3, ARMC8, SEPTIN9, MCM6,
IRAK3, RIOX2, DR1, NLN, IL19, ZBTB7B, HMGXB4, OAS1, MAFK, TRIM25, CD28, B3GALNT1, FCGR2A, BTBD10, PATL1, MAFB, MRPS30, DENND4A, MDM2, SLC25A24, SAP30BP, RPS24, RNF19B, RGS1, CHFR,
PPP2CA, GLIPR1, SLC36A4, GOSR1, NUP37, DPY19L1, FCGR1A, RAP2B, UTP23, ZNF473, CLEC4A, ANKRD17, RIOK3, SMUG1, THRAP3, CCDC86, PODNL1, EME1, SNX6, RSAD2, QTMAN, CDC25A, SVBP, TRIM69, PSMA6,
SMC5, SLC2A3, MTMR9, RPS2, PLK3, CCL13, MRPL22, ERGIC1, HHIPL1, NEU1, POLE2, C3orf38, GPR65, SCYL2, MYC, SRI, AMMECR1, ARIH1, PAFAH1B2, GBP2, GLRX3, MRE11, CALHM6, CPEB2, RNF2,
CRYBG1, VIPAS39, IFITM3, ATF3, SYT12, LCP1, CCDC34, LRRC61, SYT8, FURIN, HROB, EIF4ENIF1, VPS35L, LANCL2, LSM1, TENT5A, CENPW, RPS15A, SNX5, TOR3A, MTA2, SSBP4, PLEKHM2, XAF1, GNG12,
PHF23, MYO5A, ARPC3, CHAF1B, CDC42SE1, CCR5, FXYD5, PRPF40A, MRPL18, NAIP, FRRS1, CCNK, CSTB, RAD54B, KDM1A, PIK3CG, ABRAXAS2, RHBDF2, UBE2L6, PNP, KLF6, SRP72, PCBP2, PDE2A, GDAP2,
PRIM2, BORA, LRRC40, WT1, FANCI, IQGAP2, LYSMD4, CD84, TMEM126B, FKBP15, RAB5C, MPEG1, LYSET, SLC35A3, CYB5R4, EEF1E1, PYCARD, LARP1, SLC25A37, NMT2, TMEM192, ARG1, ASPDH, BTF3, SP110,
RSL1D1, PSAT1, SPRED3, ITPRID2, PICALM, EXTL3, NXPE3, SFMBT1, FYRD1, STARD5, TRIM26, IFIT2, KRI1, PTPN2, GALNT1, HDGF, COX11, UMPS, BECN1, TICRR, CCDC88B, LY75, SHOC2, RAB32, RFWD3

Decreased expression (300):
OSBPL6, NDUFB11, MAPK12, GMPR, SLC25A11, NUBPL, HOOK3, DSTN, LRRC43, AKTIP, FBLN5, LUC7L3, MAGI3, TMEM109, LOC100129361, KRR1, METTL26, RRAGD, SETD3, PDE7A, HNF1B, P2RX6, ARID3B, ADK, GPRASP3,
CYP2F1, HNRNPH3, TBCEL, SVIP, DGKE, CHCHD10, WDR13, FGF18, AASDH, KCNK2, PGRMC1, DIDO1, CRACDL, TTC12, TMEM59, MT-ND4L, EIF2AK3, TM7SF2, MECOM, ATP2B1, MOSPD2, PRKD1, KHK, PLPP4, OTUD7B,
BTBD1, IRX2, SELENOK, ZC3H11A, TRPC3, ANKRD6, TUSC2, KIF5B, TMEM158, DOP1B, ZNF664, ELMO3, DNAJB2, LENG8, OSBPL5, MAP3K4, FCHSD2, CTNNA1, GABARAPL1, ITIH1, MYL12A, DDC, TMEM64, NAV2, CBX1,
BKGD, SLC25A17, HSD17B4, GLO1, TOM1L1, ZMYM5, SEC22A, TSR2, BBIP1, WLS, TRNP1, RABGAP1L, IL11RA, LONRF2, PCM1, CHKB, KLHDC7A, ACBD5, ADRB1, PTPN13, RPL10, LRRC4C, RAB1B, WDR45, ZSCAN21,
NHLRC2, FGFR2, TMX4, TSPAN2, DCDC2, KDR, LTAP1, DHX29, AMOTL2, PDS5B, BMPR2, TSPAN12, HEPACAM, IL17D, LSM10, NIPA1, PRNP, SETD7, SUCLA2, NDST1, SLC1A1, SERPINA6, RABAC1, REEP5, CD81,
CPN1, PLEKHA5, FUT9, SLC67A1, UBE2I, DNAAF9, ACSS1, PON3, ZMYND11, PGAP4, DRC8, FERMT2, CSGALNACT2, KLHDC2, SIAH2, PKIA, ADRB3, CYP4B1, VAMP8, SLC25A36, GOLGA2, CX3CL1, NFE2L1, SCP2, ANGEL1,
SEPHS1, NEFL, ZHX1, SLC12A2, HOMER2, PRRC2B, CCDC68, VPS13A, LONP2, FADS1, KIDINS220, LIMK2, MED25, CNOT10, PAF1, NEK1, PLEKHH2, TAFAZZIN, ANAPC11, RNF13, SOD1, DAB2IP, PPP1R9A, SORL1, EXTL1,
KRTCAP3, NDUFA13, SLC39A12, SUCLG2, ATP5MG, LRRN3, CAV2, ZNF512, MYOM3, BRAF, CAT, CXADR, DIXDC1, ZNF764, DNAJC19, BRWD1, PRKCZ, PPP2R5A, ARL2BP, BEND7, EDNRB, STK25, PTCH1, SLC9D1, WBP1,
C9orf152, DNAAF19, FBXL4, PCLO, CENPV, NKD2, RAP1GAP, BPTF, ZNF629, TP53BP2, ZNF667, GNPNAT1, AFDN, SLC35E3, LCA5, VPS28, BOD1, ZNF322, ATPAF1, ZMYND12, SYN3, MPRIP, SLC9A6, PCCB, PCOLCE2,
NEURL4, CA8, KITLG, POP5, FREM2, DPYSL2, UBR1, SNAPC3, ERLIN2, WIPF2, SAP30L, HEPACAM2, PTPN3, CDADC1, RASSF6, ZNF780A, ACLY, MSRA, BTNL9, GAS6, RAB23, FBXO25, TMEM80, MYO6, CELSR1,
USP33, APC, BTG3, PURB, SNAPC5, DEGS2, NDUFB10, PRICKLE2, FHIP1A, CADM4, RBBP9, PI4KA, SLC39A4, COG6, SEMA6A, GAB1, AHNAK, PPA2, THAP12, NETO1, DPPA5, CTNNB1, ARHGEF6, ZNF32, TSLIG2,
FHIT, CMTM8, FANCE, EHD4, FBXL3, SLC60A1, SPEF1, C9orf85, RALGAPB, ASGR1, SCCPDH, CDKN1B, IDH2, ABCA5, SZT2, ARHGAP12, MGRN1, PCDHB16, MMP15, ARHGDIG, ODAM, CDPF1, APLP2, PON2, FAH
